Organism: Homo sapiens
Source: Harmonizome dataset CMAP Signatures of Differentially Expressed Genes for Small Molecules
Set type: small molecule perturbation
Association: gene-small molecule associations by differential expression of gene following small molecule perturbation
Measurement: gene expression by microarray

Increased expression (99):
RHOB, H2BC11, HERPUD1, OASL, SQSTM1, SLCO4C1, SLC30A1, MT1HL1, PPP1R15A, TEX14, HMOX1, KLHL24, IL32, H2BC15, JUN, IFIT2, ZFP36, RELB, IFIT1, KLF6, SLC7A11, HES1, MT1F, IFNB1, IER2,
ITGAM, MT1H, SOX9, H2BC21, ZNF10, H2BC7, ADPRM, H4C5, JUNB, TSC22D3, PPP4R3A, HBEGF, DLX2, DDX60, CHAC1, H1-6, PMAIP1, RCAN1, BIRC3, TRIB3, HSPA6, ATF3, H2BC17, KLF10, EFNA1,
NR4A3, CYP1A1, NR4A1, TENT5C, BHLHE40, DNAJB9, AKR1C2, TNFAIP3, FOS, ETS2, RND1, VEGFA, DDIT4, ICAM1, DUSP1, H2AC11, GADD45A, DUSP10, MAFF, RGS2, AKR1C1, GEM, TXNIP, DDIT3, ZNF165,
IRF1, KLF2, CGA, MT1E, EGR1, H3C2, CXCL10, H2BC4, MT2A, H1-2, H2BC10, INHBE, H2BC8, GADD45B, MT1G, ELL2, CYP1B1, H4C8, H2AC8, HOXB2, IRS2, SPRY4, H2BC9, MT1X

Decreased expression (99):
- AHNAK2 (AHNAK nucleoprotein 2)
- AP1S1 (adaptor related protein complex 1 subunit sigma 1)
- ASAP1-IT1 (ASAP1 intronic transcript 1)
- ATG16L1 (autophagy related 16 like 1)
- BATF (basic leucine zipper ATF-like transcription factor)
- BCL9 (BCL9 transcription coactivator)
- BMP4 (bone morphogenetic protein 4)
- CD34 (CD34 molecule)
- CD3D (CD3 delta subunit of T-cell receptor complex)
- CGREF1 (cell growth regulator with EF-hand domain 1)
- CHMP6 (charged multivesicular body protein 6)
- CORO7 (coronin 7)
- CTDP1 (CTD phosphatase 1)
- CYP2R1 (cytochrome P450 family 2 subfamily R member 1)
- DHRS11 (dehydrogenase/reductase 11)
- DIXDC1 (DIX domain containing 1)
- DNAJA4 (DnaJ heat shock protein family (Hsp40) member A4)
- DPY19L1P1 (DPY19L1 pseudogene 1)
- DTX2 (deltex E3 ubiquitin ligase 2)
- ECHDC3 (enoyl-CoA hydratase domain containing 3)
- ERMAP (erythroblast membrane associated protein (Scianna blood group))
- ERN2 (endoplasmic reticulum to nucleus signaling 2)
- FBXL7 (F-box and leucine rich repeat protein 7)
- FBXO22 (F-box protein 22)
- FKBP10 (FKBP prolyl isomerase 10)
- GABRB2 (gamma-aminobutyric acid type A receptor subunit beta2)
- GAMT (guanidinoacetate N-methyltransferase)
- GID4 (GID complex subunit 4 homolog)
- GNAZ (G protein subunit alpha z)
- GRPR (gastrin releasing peptide receptor)
- GRWD1 (glutamate rich WD repeat containing 1)
- GSTCD (glutathione S-transferase C-terminal domain containing)
- GSTM5 (glutathione S-transferase mu 5)
- HIRA (histone cell cycle regulator)
- IFT140 (intraflagellar transport 140)
- IFT54 (intraflagellar transport 54)
- ITGA3 (integrin subunit alpha 3)
- KCNF1 (potassium voltage-gated channel modifier subfamily F member 1)
- KCNN2 (potassium calcium-activated channel subfamily N member 2)
- KCNN4 (potassium calcium-activated channel subfamily N member 4)
- KIAA0894
- KIF13A (kinesin family member 13A)
- KRT15 (keratin 15)
- LOC730101 (uncharacterized LOC730101)
- LRFN3 (leucine rich repeat and fibronectin type III domain containing 3)
- LRRC20 (leucine rich repeat containing 20)
- LY6G6C (lymphocyte antigen 6 family member G6C)
- MAP3K6 (mitogen-activated protein kinase kinase kinase 6)
- MAP6D1 (MAP6 domain containing 1)
- MAPKAP1 (MAPK associated protein 1)
- MCC (MCC regulator of Wnt signaling pathway)
- MGC12488
- MRPL41 (mitochondrial ribosomal protein L41)
- MYOZ1 (myozenin 1)
- NDST2 (N-deacetylase and N-sulfotransferase 2)
- NFE2L3 (NFE2 like bZIP transcription factor 3)
- NLRX1 (NLR family member X1)
- NOL10 (nucleolar protein 10)
- NOL12 (nucleolar protein 12)
- NPFFR1 (neuropeptide FF receptor 1)
- P2RY6 (pyrimidinergic receptor P2Y6)
- PCDHB8 (protocadherin beta 8)
- PCOTH (prostate and testis expressed opposite C1QTNF9B and MIPEP)
- PICK1 (protein interacting with PRKCA 1)
- PLA2G10 (phospholipase A2 group X)
- PLD2 (phospholipase D2)
- PLD3 (phospholipase D family member 3)
- PODXL2 (podocalyxin like 2)
- POLH (DNA polymerase eta)
- POP1 (POP1 ribonuclease P/MRP subunit)
- PPAN (peter pan homolog)
- RAB3IL1 (RAB3A interacting protein like 1)
- RHPN1-AS1 (RHPN1 antisense RNA 1)
- RNF121 (ring finger protein 121)
- RNF208 (ring finger protein 208)
- RNPEPL1 (arginyl aminopeptidase like 1)
- ROBO3 (roundabout guidance receptor 3)
- ROM1 (retinal outer segment membrane protein 1)
- RPL23AP32 (ribosomal protein L23a pseudogene 32)
- SCAI (suppressor of cancer cell invasion)
- SCN1B (sodium voltage-gated channel beta subunit 1)
- SKI (SKI proto-oncogene)
- SLC35C1 (solute carrier family 35 member C1)
- SLIT2 (slit guidance ligand 2)
- SP1 (Sp1 transcription factor)
- STAB2 (stabilin 2)
- STMN3 (stathmin 3)
- SYNC (syncoilin, intermediate filament protein)
- TESC (tescalcin)
- TGFB1I1 (transforming growth factor beta 1 induced transcript 1)
- THEM6 (thioesterase superfamily member 6)
- TLN1 (talin 1)
- TRIM21 (tripartite motif containing 21)
- TRPC5 (transient receptor potential cation channel subfamily C member 5)
- UBTD1 (ubiquitin domain containing 1)
- UPK3B (uroplakin 3B)
- WNT10B (Wnt family member 10B)
- XRCC2 (X-ray repair cross complementing 2)
- XYLT2 (xylosyltransferase 2)

Gene list: mefloquine-2210
